Organism: Homo sapiens
Source: Enrichr library LINCS L1000 Chem Pert
Set type: genes differentially expressed after treatment with a drug or compound
Resource: https://clue.io/

Up-regulated or higher (45):
- AASS (aminoadipate-semialdehyde synthase)
- ACTL7A (actin like 7A)
- ADH5 (alcohol dehydrogenase 5 (class III), chi polypeptide)
- ADRA2A (adrenoceptor alpha 2A)
- ADRB3 (adrenoceptor beta 3)
- ADSL (adenylosuccinate lyase)
- AKR1A1 (aldo-keto reductase family 1 member A1)
- AKR1C2 (aldo-keto reductase family 1 member C2)
- ALG12 (ALG12 alpha-1,6-mannosyltransferase)
- ASAP2 (ArfGAP with SH3 domain, ankyrin repeat and PH domain 2)
- ASRGL1 (asparaginase and isoaspartyl peptidase 1)
- BAG3 (BAG cochaperone 3)
- CCND2 (cyclin D2)
- CMKLR1 (chemerin chemokine-like receptor 1)
- COCH (cochlin)
- CSK (C-terminal Src kinase)
- CYP1A2 (cytochrome P450 family 1 subfamily A member 2)
- DEFB1 (defensin beta 1)
- DHX9 (DExH-box helicase 9)
- EBP (EBP cholestenol delta-isomerase)
- EI24 (EI24 autophagy associated transmembrane protein)
- GYS1 (glycogen synthase 1)
- HTR5A (5-hydroxytryptamine receptor 5A)
- IDH3A (isocitrate dehydrogenase (NAD(+)) 3 catalytic subunit alpha)
- IFRD1 (interferon related developmental regulator 1)
- IGFALS (insulin like growth factor binding protein acid labile subunit)
- ITCH (itchy E3 ubiquitin protein ligase)
- KAT7 (lysine acetyltransferase 7)
- KHDRBS3 (KH RNA binding domain containing, signal transduction associated 3)
- KIF22 (kinesin family member 22)
- KRT4 (keratin 4)
- MVB12B (multivesicular body subunit 12B)
- NPBWR2 (neuropeptides B and W receptor 2)
- NPHP4 (nephrocystin 4)
- OR1D2 (olfactory receptor family 1 subfamily D member 2)
- P2RY14 (purinergic receptor P2Y14)
- P2RY2 (purinergic receptor P2Y2)
- PGGHG (protein-glucosylgalactosylhydroxylysine glucosidase)
- PLIN3 (perilipin 3)
- PMP22 (peripheral myelin protein 22)
- PRY (PTPN13 like Y-linked)
- SEC63 (SEC63 protein translocation regulator)
- SYNRG (synergin gamma)
- TGFBR2 (transforming growth factor beta receptor 2)
- ZNF768 (zinc finger protein 768)

Down-regulated or lower (56):
- FBN1 (fibrillin 1)
- BMP1 (bone morphogenetic protein 1)
- CSRP2 (cysteine and glycine rich protein 2)
- CBFA2T2 (CBFA2/RUNX1 partner transcriptional co-repressor 2)
- CAPRIN2 (caprin family member 2)
- IGFBP2 (insulin like growth factor binding protein 2)
- BCAT1 (branched chain amino acid transaminase 1)
- BATF (basic leucine zipper ATF-like transcription factor)
- HSPH1 (heat shock protein family H (Hsp110) member 1)
- PLXND1 (plexin D1)
- EED (embryonic ectoderm development)
- CPNE3 (copine 3)
- COL6A1 (collagen type VI alpha 1 chain)
- FGFR2 (fibroblast growth factor receptor 2)
- GART (phosphoribosylglycinamide formyltransferase, phosphoribosylglycinamide synthetase, phosphoribosylaminoimidazole synthetase)
- GP2 (glycoprotein 2)
- DPP6 (dipeptidyl peptidase like 6)
- XBP1 (X-box binding protein 1)
- DRAM1 (DNA damage regulated autophagy modulator 1)
- FUT9 (fucosyltransferase 9)
- DSG2 (desmoglein 2)
- IGHM (immunoglobulin heavy constant mu)
- CHI3L1 (chitinase 3 like 1)
- CENPC (centromere protein C)
- MELK (maternal embryonic leucine zipper kinase)
- RPL39L (ribosomal protein L39 like)
- POP4 (POP4 ribonuclease P/MRP subunit)
- FHL1 (four and a half LIM domains 1)
- YJU2 (YJU2 splicing factor homolog)
- HSPA1A (heat shock protein family A (Hsp70) member 1A)
- TNIP1 (TNFAIP3 interacting protein 1)
- CCND3 (cyclin D3)
- DLGAP1 (DLG associated protein 1)
- EML3 (EMAP like 3)
- RXYLT1 (ribitol xylosyltransferase 1)
- HFE (homeostatic iron regulator)
- CMPK1 (cytidine/uridine monophosphate kinase 1)
- ZMYM2 (zinc finger MYM-type containing 2)
- NAXD (NAD(P)HX dehydratase)
- ANGPTL2 (angiopoietin like 2)
- ATP2B2 (ATPase plasma membrane Ca2+ transporting 2)
- ATRN (attractin)
- BRWD1 (bromodomain and WD repeat domain containing 1)
- ATG4B (autophagy related 4B cysteine peptidase)
- FN1 (fibronectin 1)
- IGFBP1 (insulin like growth factor binding protein 1)
- COBLL1 (cordon-bleu WH2 repeat protein like 1)
- AGGF1 (angiogenic factor with G-patch and FHA domains 1)
- ANXA11 (annexin A11)
- CSRNP2 (cysteine and serine rich nuclear protein 2)
- MRPL19 (mitochondrial ribosomal protein L19)
- CRK (CRK proto-oncogene, adaptor protein)
- TEDC2 (tubulin epsilon and delta complex 2)
- PKLR (pyruvate kinase L/R)
- C6orf62 (chromosome 6 open reading frame 62)
- PDIA6 (protein disulfide isomerase family A member 6)

Gene list: CPC006 SW948 6H-bms-754807-10.0
